Organism: Homo sapiens
Source: Harmonizome dataset LINCS L1000 CMAP Signatures of Differentially Expressed Genes for Small Molecules
Set type: small molecule perturbation
Association: gene-small molecule associations by differential expression of gene following small molecule perturbation
Measurement: gene expression by L1000 assay

Increased expression (169):
AKAP8L, MIR22HG, CTSS, CCL8, APLP2, LTB, ISG15, PECAM1, KRT23, RIOK3, MME, CPE, HMOX1, SLCO3A1, ZNF91, HLA-DPA1, FOLR1, SLC35E3, C3, CAV1, RGS5, SCD, CD52, AIF1, JAG1,
IDS, GSTM3, BTG2, EPAS1, SLPI, EGR1, LSR, CD93, EIF5A, ANKRD10, DENND1A, SMYD3, SSR4, NR4A2, GPX3, ADAMTS1, CXCR4, FHL2, HLA-DQB1, GADD45B, IRF8, NR4A1, IFITM1, ATF3, VEGFA,
PLPPR4, ABCC1, PLAGL1, UCP2, HBEGF, SCPEP1, TYROBP, IGFBP5, AQP1, CDKN1A, TNFAIP3, PRKAR2B, 1060P11.3, OXCT1, PLAU, HMGA1, OVGP1, GM2A, ADH1B, MT1E, PTPRC, LAMP1, PER2, MS4A6A, TFPI2,
VTCN1, LYN, IFI30, MAFF, FRS2, MT1F, ACKR3, PLXDC1, IGFBP6, SYNE2, GNG11, STC1, SAT1, ADA2, TMEM45A, KLF10, GEM, HLA-DQA1, SERPINE1, CALD1, GADD45A, TRIM22, H1-2, ISYNA1, MMP1,
TNFRSF12A, G0S2, BHLHE40, MDM2, TSPAN7, RND3, ADIRF, ME1, RBP1, PLA2G2A, FOS, ORAI2, THBD, F3, CCN1, PMAIP1, RBP4, ID1, IGHM, HLA-E, FOSB, RGS10, COL6A3, MINDY1, GGT1,
LY86, CFD, HSPA6, ALDH5A1, CAV2, CPVL, AHCY, CFB, CCN2, RETREG1, SFTPC, ICAM3, PLVAP, BHMT2, HOMER2, TRH, ZMAT3, JUN, CXCL9, MDFIC, HLA-DPB1, AOX1, EGR3, MYC, SNHG32,
PDE2A, CCND1, PTGS1, RGS1, IL7R, CTTN, EEF1A2, NMU, ANXA9, CXCL10, CLDN3, GPX1, PLS3, SERPINA5, FMO2, HLA-DRA, SERPINF1, NUPR1, FZD6

Decreased expression (104):
DICER1, IRS2, FCER1A, WDR6, POLR2F, MAPK6, AUTS2, NOL11, TLR4, PDCD10, TLE1, ACSL5, TOP2A, CDC42EP4, ZMYM2, ATP1B1, PLIN2, CCNA2, RBPJ, HNMT, ASF1A, SMAD1, KLHL9, GPATCH8, EIF4E,
ZBED5, ARHGEF3, HPGD, MYBPC1, NAE1, RAB4A, ZDHHC6, TST, SYPL1, FZD7, SLC5A3, POLR1D, GRWD1, PCNA, AURKA, MAP3K4, PRKCD, SPINK1, ASXL2, FASTKD5, CBR1, PDHX, MSH6, COG2, CDC20,
CDC25A, ETV1, CASP7, HOXA10, SNRPB, CA12, TMPO, RIN2, WSB1, KEAP1, AMD1, RASA1, PPP3CA, SUV39H1, TMX4, FEN1, TUBB4B, POLE2, SF3B3, UMPS, IDI1, FRAT2, YKT6, TRAPPC3, HSPA2,
RCHY1, RAB14, CTBP2, TMEM100, H2AX, TBC1D4, MTSS1, LAMTOR3, PWP1, CSTF1, PSMC6, HSPA8, EED, KAT6A, TUBB3, HOXA5, PUF60, AURKB, JMJD6, VCAN, JADE2, CEBPZ, USP1, BTBD3, UBL3,
CDK7, TAF5, DNAJA1, TIAM1

Set: BRD-K19220233_JNK-9L_A375_24_h_10_um
